Organism: Homo sapiens
Source: Harmonizome dataset Tahoe Therapeutics Tahoe 100M Perturbation Atlas
Set type: drug perturbation
Association: gene-drug perturbation associations by differential expression of gene following drug perturbation
Measurement: gene expression by RNA-seq

Increased expression (100):
PDE4D, ATP2C2, LAMB3, SEMA3C, BACE2, AHNAK, IGF2, OGA, ERRFI1, TXNRD1, AKAP9, JMJD1C, TCF7L2, HERC4, SERPINE1, KMT2C, EGFR, ATXN1, CTBP2, ITGA2, ATP11A, ELF2, C3, SPTBN1, NAV2,
USP9X, SERPINA1, ZNF638, DOCK4, GBE1, ZEB1, F3, FMNL2, FLNB, PPFIBP1, TXNIP, YAP1, MYO5B, TM9SF3, LPP, SMYD3, RALGAPB, NAP1L1, DIAPH2, CSGALNACT1, CMIP, UGCG, UBE2H, LRRFIP2, PFKP,
MAGI2, PLEKHA1, STC1, BRWD1, EIF4G2, IGF1R, OSBPL8, RAPGEF6, NDRG1, ANKIB1, EPN2, FAM13A, PRKCE, SRI, PITPNC1, CSNK2A2, SREK1, EML4, YWHAG, SMURF1, CHD1, LDHA, KIF13A, ZCCHC7, MARCHF7,
GDI2, GALNT2, EIF1, GPRC5A, SNX14, VCL, TANC1, RNF103-CHMP3, SFTPA2, PAN3, FHIP1A, FBF1, RESF1, BZW1, HSPH1, PCBP2, ENO1, GLG1, DUSP4, TNRC6A, CFDP1, PHF3, KPNB1, PHF21A, ZDHHC20

Decreased expression (100):
- GAPDH (glyceraldehyde-3-phosphate dehydrogenase)
- MGAT5 (alpha-1,6-mannosylglycoprotein 6-beta-N-acetylglucosaminyltransferase)
- GRB10 (growth factor receptor bound protein 10)
- KYNU (kynureninase)
- ANXA2 (annexin A2)
- SDC4 (syndecan 4)
- ATOSA (atos homolog A)
- STAU1 (staufen double-stranded RNA binding protein 1)
- FNDC3B (fibronectin type III domain containing 3B)
- CD55 (CD55 molecule (Cromer blood group))
- MUC16 (mucin 16, cell surface associated)
- LOC112694756 (uncharaterized LOC112694756)
- EPS8 (EGFR pathway substrate 8, signaling adaptor)
- ZSWIM6 (zinc finger SWIM-type containing 6)
- MYO1E (myosin IE)
- INTS6 (integrator complex subunit 6)
- LAMC2 (laminin subunit gamma 2)
- KDM2A (lysine demethylase 2A)
- MACC1 (MET transcriptional regulator MACC1)
- PRRC2C (proline rich coiled-coil 2C)
- ASPH (aspartate beta-hydroxylase)
- TOP1 (DNA topoisomerase I)
- KIF13B (kinesin family member 13B)
- MBOAT2 (membrane bound glycerophospholipid O-acyltransferase 2)
- VMP1 (vacuole membrane protein 1)
- B4GALT5 (beta-1,4-galactosyltransferase 5)
- FTH1 (ferritin heavy chain 1)
- ADNP (activity dependent neuroprotector homeobox)
- BIRC6 (baculoviral IAP repeat containing 6)
- SVIL (supervillin)
- SLC7A11 (solute carrier family 7 member 11)
- YWHAB (tyrosine 3-monooxygenase/tryptophan 5-monooxygenase activation protein beta)
- IFIT2 (interferon induced protein with tetratricopeptide repeats 2)
- ARF1 (ARF GTPase 1)
- SAMD4A (sterile alpha motif domain containing 4A)
- PELI1 (pellino E3 ubiquitin protein ligase 1)
- CSNK1A1 (casein kinase 1 alpha 1)
- OSMR (oncostatin M receptor)
- GSK3B (glycogen synthase kinase 3 beta)
- FTL (ferritin light chain)
- CD2AP (CD2 associated protein)
- MCL1 (MCL1 apoptosis regulator, BCL2 family member)
- NEDD4L (NEDD4 like E3 ubiquitin protein ligase)
- SPNS2 (SPNS lysolipid transporter 2, sphingosine-1-phosphate)
- MATR3 (matrin 3)
- BRIP1 (BRCA1 interacting DNA helicase 1)
- P4HB (prolyl 4-hydroxylase subunit beta)
- TMEM165 (transmembrane protein 165)
- CEACAM5 (CEA cell adhesion molecule 5)
- RAB11FIP1 (RAB11 family interacting protein 1)
- RICTOR (RPTOR independent companion of MTOR complex 2)
- AKAP13 (A-kinase anchoring protein 13)
- ANKRD36C (ankyrin repeat domain 36C)
- ERN1 (endoplasmic reticulum to nucleus signaling 1)
- RPL35A (ribosomal protein L35a)
- ARIH1 (ariadne RBR E3 ubiquitin protein ligase 1)
- CYRIB (CYFIP related Rac1 interactor B)
- NALF1 (NALCN channel auxiliary factor 1)
- SGIP1 (SH3GL interacting endocytic adaptor 1)
- PTK2 (protein tyrosine kinase 2)
- CEACAM6 (CEA cell adhesion molecule 6)
- SSH2 (slingshot protein phosphatase 2)
- RNF19A (ring finger protein 19A, RBR E3 ubiquitin protein ligase)
- RORA (RAR related orphan receptor A)
- TRPS1 (transcriptional repressor GATA binding 1)
- CDH13 (cadherin 13)
- CLTC (clathrin heavy chain)
- MYO6 (myosin VI)
- AFF1 (ALF transcription elongation factor 1)
- ARID1B (AT-rich interaction domain 1B)
- IFIH1 (interferon induced with helicase C domain 1)
- ZMYND8 (zinc finger MYND-type containing 8)
- IFIT3 (interferon induced protein with tetratricopeptide repeats 3)
- RBM47 (RNA binding motif protein 47)
- SEMA4B (semaphorin 4B)
- EIF3E (eukaryotic translation initiation factor 3 subunit E)
- PPP6R3 (protein phosphatase 6 regulatory subunit 3)
- SEC24A (SEC24 homolog A, COPII component)
- TENT5A (terminal nucleotidyltransferase 5A)
- USP53 (ubiquitin specific peptidase 53)
- UBAP1 (ubiquitin associated protein 1)
- GOLGB1 (golgin B1)
- CAPN2 (calpain 2)
- NCOA3 (nuclear receptor coactivator 3)
- UBR3 (ubiquitin protein ligase E3 component n-recognin 3)
- CYP3A5 (cytochrome P450 family 3 subfamily A member 5)
- RCOR1 (REST corepressor 1)
- USP8 (ubiquitin specific peptidase 8)
- PPP1R12A (protein phosphatase 1 regulatory subunit 12A)
- PIBF1 (progesterone immunomodulatory binding factor 1)
- SEC31A (SEC31 homolog A, COPII component)
- DSCAM (DS cell adhesion molecule)
- PLSCR1 (phospholipid scramblase 1)
- LRRFIP1 (LRR binding FLII interacting protein 1)
- SOX4 (SRY-box transcription factor 4)
- CYTH1 (cytohesin 1)
- HMGCS1 (3-hydroxy-3-methylglutaryl-CoA synthase 1)
- RAI14 (retinoic acid induced 14)
- SETX (senataxin)
- HSPA5 (heat shock protein family A (Hsp70) member 5)

Set: Gallic acid_NCI-H2122
Gallic acid perturbation in NCI-H2122 cell line (Tahoe Therapeutics)
